Gene set: Meloxicam-33 mg/kg in Corn Oil-Rat-Liver-3d
Species: Rattus norvegicus
Database: Enrichr library DrugMatrix
Set type: genes differentially expressed in rat or human cells and tissues after a compound
Resource: https://ntp.niehs.nih.gov/drugmatrix/

Up-regulated or higher (327):
Fmo5 Selenop Lyz2 C4bpb Timm23 Serping1 Nsdhl Apcs Lbp Irf1 Serpina3n Csde1 Cd53 Txnip Lrpprc Vmp1 Kiaa1191 Cd63 Sf3b2 Optn Sdhb Ggcx Tmem97 Rnf8 Thada
C1qb Acadvl Cnp Rcl1 Psmc1 Cope Psmg1 Nme2 Psme2 Nipsnap1 Atp6ap2 Rps8 Nit2 Pnrc2 Naxd Scp2 Ctla2a Idi1 Mrpl11 RT1-Da Erlin1 Glyatl2 Tomm22 Sar1b Pfdn1
Cpq Tmem126a Dpys Tprg1l Ipo7 S100a9 Rraga Ctsc Snx5 Rarres2 Mbl1 Pfdn5 Mcee Retreg1 Fh Unc93b1 Swi5 Fbxo7 Bnip3l Pnpla2 Kat2b A2m Mgat4b Canx Fcf1
Fth1 Sub1 Atp5f1a Itih4 Hsd17b6 Hacd2 Sc5d Ammecr1l Ivns1abp Ctsd Itm2c Msmo1 Smpd1 Stard10 Mat1a Rps3a Vdac2 Pgam1 Aif1 Tle5 Rpl23 Tmed10 LOC690768 Timm8a1 Cyp51
Osbpl9 Tmed2 Hao2 Fcgr3a Enpp2 Psmb9 Tars1 Cdc42 Bet1 Cd36 Acsl4 C1qa Lypla2 Rpl6 Gadd45gip1 Psma6 Tram1 Psmc5 Echdc1 Mrpl28 RGD1563521 Pcolce Cyp2c22 Dctpp1 RGD1565157
Cideb Ebp Slc25a10 Prkar2a Babam2 Atp6v1h Cd1d1 Prxl2b Zfp354a Uso1 RGD1309362 Cxcl1 Lamp2 Stat1 Urah Yipf5 Tmem9b Smim14 Grhpr Eif2s2 Adipor2 Laptm4b Nr1i2 Cmc1 Rps19
Afg3l2 Rack1 Anapc11 Dram2 Cdv3l1 Lcat Il6r Mtarc1 Cisd1 Tyrobp Timm13 Polg2 Gbe1 Lcn2 Bzw1 Fabp7 RGD1565889 Mrps7 Npc2 Lmbrd1 Orm1 Grpel1 Enc1 Fam98a Alg5
Etf1 Fasn Hspa13 HSD3B Mrps23 Gc Ube2b Mpst Atp1b3 Rab17 Cyp7a1 Phb2 Ppcs Herpud1 Enpp1 Tat Atp6v1c1 Pdia4 Apoe Kansl1l Zfand6 Sec11c Ppp1cc Emc10 Mal2
Taldo1 Gsta2 Akr1a1 Anapc5 Mrpl17 Creld2 Tmed7 Cd302 F5 Plac8 Eef1b2 Manf Hoga1 Pgrmc1 Degs1 Clec4f Gars1 Snx3 Slc6a13 RGD1564906 Cox7a2l Pdia3 Nudt4 Cxcl9 Tmem147
Serpind1 Atp5po LOC100910973 Mfsd2a Emc3 Ndufb8 Bri3 Bsg Slc25a20 Rps11 Serpina10 Tmem50a Tuba1b Cdh17 Emc2 Itih3 Dnpep Ca3 Akr1d1 Hnrnpa1 Nudt21 Slc38a2 Copz2 Atp5pb Serpina11
Stat3 F10 Tmem183a Rheb Hnrnpk Rmnd5a Ube2l6 Cd14 Hck Rcbtb2 Csad Slc27a2 Acaa1b Pnp Ctss Ccl6 Cfi Cd74 Rpp14 Nupr1 Rpl21 Slc2a2 Pold4 Vdac3 Gpnmb
Btbd1 Usp3 Psmb10 Mtch2 Spcs3 Fgb Cp Sec11a Pbld1 SULT1C1 Stap2 Apoa2 Shmt2 Psmd2 C1s Secisbp2l Acly Klf9 Ube2g2 Zfp189 Pttg1ip Klkb1 Timm17a Mrpl16 Lurap1l
Cars1 Pxmp4 Npm1 Fkbp11 Atp1b1 Mtarc2 Rps20 C9 Ppp2r1b Tcp1 Sec22b Pfkfb1 Alb Upb1 Itpa C1qc Cul3 Slc22a18 Parl Sod2 Rpl12 P4hb Havcr1 Tubb4b Nit1
Ube2z C4bpa

Down-regulated or lower (273):
Dhtkd1 Sephs2 Gstm1 Cyp2a2 Snw1 Polr2i Gmppa Ghdc Pecr Atp5f1d Cltc Apoc1 Macrod1 Rps6 Aadat Ldhal1 Jun St3gal6 Pabir1 Bkgd Pgrmc2 Cyp4f6 Rnls Psmb3 Lypla1
Ccdc126 Sert1 Acyp1 Ndufa5 Ywhag Igfbp3 Rps17 Fabp1 Slc19a2 Cox5a Hmga2 Mrfap1 Ddc Rida Inhbe Rrp7a Zfp36 Ndufa3 Rpsa Selenof Gclm Vegfa Pnrc1 Cyb5a Isca2
Fads1 Ppp4r3a Adora3 Amacr Cdh1 Tmem205 Avpr1a Cmbl Osgin1 Hspa5 Kcna2 Helz2 Ece1 Rnf10 Eci3 Ivd Kank1 Ttn Kmt2b Cpd LOC120101643 Cth Dpyd Cdc50a Tsku
Rbm8a Ctsf Fbxo9 Mgst1 Retsat Hspe1 Pemt Spp2 Baat Ubqln1 Gclc Ibsp Rrbp1 Aldh3a2 Dcxr Adh1c Arg1 Rps15 Hand1 Nlgn2 Tmem176a Prkd3 Auh Nme3 Ldha
Pxmp2 Comt G0s2 Abcb11 Otc Vtn Perp Pmpca Wdr83os Hhex Luc7l2 Pts Acadm Cyp2c6 Xylb Btg2 Myh9 Maob Akap4 Cyp3a18 Atp5mc1 G6pc1 Ugt2b15 Dgat2 Uqcrc2
Insig2 Gucy1b2 Slpi Pccb Ltbp4 Etfb Rnase4 Cdo1 UGT1A6 C3 Timm10 Zfp36l1 Slco2b1 Fcgrt LOC100125365 Mrpl41 Mrps5 Pgap6 Id3 Acaa2 Mst1 Vps51 Ehhadh Tmem223 Acadl
Mxd4 Cxxc5 Sptbn1 Tnf Abcc6 Adh4 Gda Adtrp Gstt3 Hrg Lage3 Hsd17b10 Txndc15 Fads2 Serpina3m Stmp1 Nrep Hprt1 Pigr Vkorc1 Hadh Haao Cyp2c11 RGD1561181 Pon1
Aifm1 Rpl39 Sult1a1 Nfe2l2 Cyp2f4 Mpc1 Gchfr Atp5mc2 Serpina3c Mdh2 Cxcl12 Sult2a1 Khk Tmem256 Hsd17b2 Abcb6 Myd88 Akr1c14 Depp1 Nr1h4 Mif Acat1 Arhgef19 Smad5 Apoa5
Bach1 Amfr Pdia5 Tsc22d1 Use1 Fbxw5 Acox1 Pck1 Sdc2 Rbp1 Cyp2e1 Sparc Plpp3 Litaf Tbca Prdx4 Glod5 Prph Cbs Mrps35 Dpp4 Cycs Akr7a3 Wsb2 Gadd45a
Arf5 Aox1 Map2k5 Cops6 Tpsb2 CES5 Kdelr2 Cyp3a23-3a1 Atp5f1c Gamt Psme1 Ddx6 Decr1 Tacr1 Mag Sult1e1 Asgr2 Srd5a1 Ahcy Cyp1a2 Acss2 Atf3 Dmgdh Lipc Slc25a30
Id2 Azgp1 Ugp2 Pah Wbp2 Tpt1 Nr1h3 Hectd1 Wfdc2 Ang Serf2 Cops9 Hsd3b7 Popdc2 Ephx1 Psmc2 Rpl10 Capn15 Tst Cox7b Furin Stac3 Unc5a
